CPC004 PC3 6H-riboflavine-10.0
Homo sapiens, Enrichr library LINCS L1000 Chem Pert

Set type: genes differentially expressed after treatment with a drug or compound
Resource: https://clue.io/

Up-regulated or higher (13):
- AHCYL2 (adenosylhomocysteinase like 2)
- BMP3 (bone morphogenetic protein 3)
- CCR9 (C-C motif chemokine receptor 9)
- COCH (cochlin)
- COLQ (collagen like tail subunit of asymmetric acetylcholinesterase)
- EID1 (EP300 interacting inhibitor of differentiation 1)
- IFNGR1 (interferon gamma receptor 1)
- L1CAM (L1 cell adhesion molecule)
- NPR2 (natriuretic peptide receptor 2)
- NR4A3 (nuclear receptor subfamily 4 group A member 3)
- NRF1 (nuclear respiratory factor 1)
- NRP1 (neuropilin 1)
- PHC1 (polyhomeotic homolog 1)

Down-regulated or lower (10):
AIMP2, BZW1, CBLB, DAXX, DICER1, FAT1, HNRNPH2, LDAH, LYRM1, USP7
